SA-1922111
Homo sapiens, Harmonizome dataset LINCS L1000 CMAP Chemical Perturbation Consensus Signatures

Set type: small molecule perturbation
Association: gene-small molecule associations by differential expression of gene following small molecule perturbation
Measurement: gene expression by L1000 assay

Increased expression (1):
RPS4Y1

Decreased expression (1):
CSRP1
